Organism: Mus musculus
Source: Enrichr library Drug Perturbations from GEO 2014
Set type: genes differentially expressed after treatment with a drug or compound
Resource: http://www.ncbi.nlm.nih.gov/geo/

Up-regulated or higher (145):
Sin3a, Zmym1, Tex10, Kcna6, Ptprs, Avp, Kdm5b, Polr3f, Zfp24, Ksr1, Klra18, Mbp, Tle3, Plekha2, LOC100504128, Mxd4, Cnot6, Syt6, Coro6, Dio2, Plaat1, Xpo5, 1435872_AT, 4833441D16Rik, Ptpn5,
Dusp7, Poldip3, Acbd3, AI467657, Hipk3, Dda1, Tfpt, Phf3, Sin3b, Fcgr2b, Cyth3, Aak1, Ly6c2, Bcr, Ndst1, Per2, Neurl1a, Ylpm1, Axl, Col5a1, Sec24b, Mbd1, Ubr2, Hba-a2, Ggnbp2,
Dab1, Tstd2, Hspa1b, Celf2, Tgfbi, Nfic, Tjp2, Brd3, 2810043O03Rik, Ralb, Dclk1, Sfi1, Fosb, Snhg1, Tnpo2, Taok1, 1700123O20Rik, Rgs16, Mob1a, Nedd4l, Pfkfb3, Col1a2, Slc39a14, Tnks2, Pxn,
Nipal2, Cers4, BB723867, Mark2, Serpinf1, 2510039O18Rik, Atp6v0a2, Sgpl1, Rnu7, Zwint, Gna13, Srsf10, Trappc5, Tmppe, Pprc1, Dnpep, Klf13, Wtap, Gsap, Agfg2, Rgs19, Endod1, Spen, Jmy, Fhdc1,
Ikbkg, Rimklb, Numb, Tbl1x, Nherf2, Ptk2, Actn1, Col1a1, Rgs5, Usp27x, Mark4, Tub, Tgfbr1, Cacnb1, Dbp, Kansl1, Il6st, Zfp326, Zcchc14, Sf3a2, Nhsl1, Klf5, Macrod2, Ccdc85a, BG976607,
Mbd6, Mvb12a, Clip4, Ccl21b, Rbfox2, Ythdf1, Fam184b, Penk, Cep350, Stat2, Tmem33, Cckbr, Map7, Igfbp4, Pknox1, Etv5, Kif2a, Doc2b, Btrc, Brd4

Down-regulated or lower (146):
- Btg2 (BTG anti-proliferation factor 2)
- Dnajc10 (DnaJ heat shock protein family (Hsp40) member C10)
- Slc8a2 (solute carrier family 8 (sodium/calcium exchanger), member 2)
- Twf1 (twinfilin actin binding protein 1)
- Ddx17 (DEAD box helicase 17)
- Xpr1 (xenotropic and polytropic retrovirus receptor 1)
- Eif4ebp2 (eukaryotic translation initiation factor 4E binding protein 2)
- Snrpd3 (small nuclear ribonucleoprotein D3)
- Gpr88 (G-protein coupled receptor 88)
- Atxn7l1 (ataxin 7-like 1)
- Slc60a1 (solute carrier family 60 member 1)
- Gstm7 (glutathione S-transferase, mu 7)
- Map4k4 (mitogen-activated protein kinase kinase kinase kinase 4)
- Cntrl (centriolin)
- Efcab14 (EF-hand calcium binding domain 14)
- Gjc3 (gap junction protein, gamma 3)
- Ttyh2 (tweety family member 2)
- Tssc4 (tumor-suppressing subchromosomal transferable fragment 4)
- Rock1 (Rho-associated coiled-coil containing protein kinase 1)
- Tfrc (transferrin receptor)
- Aldh1a1 (aldehyde dehydrogenase family 1, subfamily A1)
- Ssr1 (signal sequence receptor, alpha)
- Fzd3 (frizzled class receptor 3)
- Emcn (endomucin)
- Ptprt (protein tyrosine phosphatase receptor type T)
- LOC100047957
- Me2 (malic enzyme 2, NAD(+)-dependent, mitochondrial)
- Kdm1a (lysine (K)-specific demethylase 1A)
- Exosc4 (exosome component 4)
- Lcorl (ligand dependent nuclear receptor corepressor-like)
- Gmppa (GDP-mannose pyrophosphorylase A)
- Safb (scaffold attachment factor B)
- H2-Q7 (histocompatibility 2, Q region locus 7)
- R75193
- Cntfr (ciliary neurotrophic factor receptor)
- Pisd-ps1 (phosphatidylserine decarboxylase, pseudogene 1)
- Sppl2a (signal peptide peptidase like 2A)
- Fgfr3 (fibroblast growth factor receptor 3)
- Atox1 (antioxidant 1 copper chaperone)
- H2-T11-ps (histocompatibility 2, T region locus 11, pseudogene)
- Map3k5 (mitogen-activated protein kinase kinase kinase 5)
- Ptpn11 (protein tyrosine phosphatase, non-receptor type 11)
- Mix23 (mitochondrial matrix import factor 23)
- Fbln5 (fibulin 5)
- Gnpda2 (glucosamine-6-phosphate deaminase 2)
- Gh (growth hormone)
- Sdc4 (syndecan 4)
- Psmf1 (proteasome (prosome, macropain) inhibitor subunit 1)
- Srp54c (signal recognition particle 54C)
- Ccdc82 (coiled-coil domain containing 82)
- Ppp3cc (protein phosphatase 3, catalytic subunit, gamma isoform)
- Pabir1 (PP2A A alpha (PPP2R1A) and B55A (PPP2R2A) interacting phosphatase regulator 1)
- Eif3c (eukaryotic translation initiation factor 3, subunit C)
- Ehbp1l1 (EH domain binding protein 1-like 1)
- Ddit4l (DNA-damage-inducible transcript 4-like)
- Ltap1 (lipid transport auxiliary protein 1)
- Cntnap4 (contactin associated protein-like 4)
- Txnip (thioredoxin interacting protein)
- Rbm5 (RNA binding motif protein 5)
- Malat1 (metastasis associated lung adenocarcinoma transcript 1 (non-coding RNA))
- Trappc13 (trafficking protein particle complex 13)
- Mchr1 (melanin-concentrating hormone receptor 1)
- Zfp810 (zinc finger protein 810)
- Eif2s3y (eukaryotic translation initiation factor 2, subunit 3, structural gene Y-linked)
- Spr (sepiapterin reductase)
- Hibch (3-hydroxyisobutyryl-Coenzyme A hydrolase)
- Prkca (protein kinase C, alpha)
- Slc25a10 (solute carrier family 25 (mitochondrial carrier, dicarboxylate transporter), member 10)
- Ccsap (centriole, cilia and spindle associated protein)
- Wdr33 (WD repeat domain 33)
- Map1b (microtubule-associated protein 1B)
- Mvb12b (multivesicular body subunit 12B)
- Ift80 (intraflagellar transport 80)
- Eml6 (echinoderm microtubule associated protein like 6)
- Lrfn1 (leucine rich repeat and fibronectin type III domain containing 1)
- Reep1 (receptor accessory protein 1)
- Lix1 (limb and CNS expressed 1)
- Eif3a (eukaryotic translation initiation factor 3, subunit A)
- Csnk1e (casein kinase 1, epsilon)
- Sntb2 (syntrophin, basic 2)
- Bptf (bromodomain PHD finger transcription factor)
- Rian (RNA imprinted and accumulated in nucleus)
- Slc15a2 (solute carrier family 15 (H+/peptide transporter), member 2)
- Bbs2 (Bardet-Biedl syndrome 2)
- Copg2os2 (coatomer protein complex, subunit gamma 2, opposite strand 2)
- Dep1 (diabetic embryopathy 1)
- Spock2 (sparc/osteonectin, cwcv and kazal-like domains proteoglycan 2)
- Ipo8 (importin 8)
- Urm1 (ubiquitin related modifier 1)
- Sod2 (superoxide dismutase 2, mitochondrial)
- Cebpg (CCAAT/enhancer binding protein gamma)
- BC021831
- Lrig1 (leucine-rich repeats and immunoglobulin-like domains 1)
- Brwd1 (bromodomain and WD repeat domain containing 1)
- Med1 (mediator complex subunit 1)
- Tmlhe (trimethyllysine hydroxylase, epsilon)
- Dzip1 (DAZ interacting protein 1)
- Csnk2a1 (casein kinase 2, alpha 1 polypeptide)
- Hspa4 (heat shock protein family A (Hsp70) member 4)
- Kcnh7 (potassium voltage-gated channel, subfamily H (eag-related), member 7)
- Ncan (neurocan)
- Vapb (vesicle-associated membrane protein, associated protein B and C)
- Gatad1 (GATA zinc finger domain containing 1)
- Tmem106c (transmembrane protein 106C)
- Acaca (acetyl-Coenzyme A carboxylase alpha)
- Irgm2 (immunity-related GTPase family M member 2)
- Gnb1 (guanine nucleotide binding protein (G protein), beta 1)
- Trpm7 (transient receptor potential cation channel, subfamily M, member 7)
- Ctbs (chitobiase)
- Eif4e (eukaryotic translation initiation factor 4E)
- Dnmt3a (DNA methyltransferase 3A)
- Arrb2 (arrestin, beta 2)
- Camk2a (calcium/calmodulin-dependent protein kinase II alpha)
- Sart3 (squamous cell carcinoma antigen recognized by T cells 3)
- B2m (beta-2 microglobulin)
- Mapk8 (mitogen-activated protein kinase 8)
- Plcb4 (phospholipase C, beta 4)
- Lpcat1 (lysophosphatidylcholine acyltransferase 1)
- 4833439L19Rik (RIKEN cDNA 4833439L19 gene)
- Grin2a (glutamate receptor, ionotropic, NMDA2A (epsilon 1))
- Polr1c (polymerase (RNA) I polypeptide C)
- Abcc5 (ATP-binding cassette, sub-family C member 5)
- Acly (ATP citrate lyase)
- Zfp292 (zinc finger protein 292)
- Kalrn (kalirin, RhoGEF kinase)
- Ret (ret proto-oncogene)
- Cd34 (CD34 antigen)
- Gria4 (glutamate receptor, ionotropic, AMPA4 (alpha 4))
- Zfp146 (zinc finger protein 146)
- Rab5c (RAB5C, member RAS oncogene family)
- Xiap (X-linked inhibitor of apoptosis)
- Rdh11 (retinol dehydrogenase 11)
- Bbln (bublin coiled coil protein)
- Cox15 (cytochrome c oxidase assembly protein 15)
- H2-L (histocompatibility 2, D region locus L)
- Dlg4 (discs large MAGUK scaffold protein 4)
- Pard6g (par-6 family cell polarity regulator gamma)
- H4c17 (H4 clustered histone 17)
- Cbl (Cbl proto-oncogene)
- Oprl1 (opioid receptor-like 1)
- Trps1 (transcriptional repressor GATA binding 1)
- Syt7 (synaptotagmin VII)
- Mea1 (male enhanced antigen 1)
- Ap2a2 (adaptor-related protein complex 2, alpha 2 subunit)
- Lims1 (LIM and senescent cell antigen-like domains 1)
- Mau2 (MAU2 sister chromatid cohesion factor)

Set: haloperidol mus musculus gpl339 gds2531 chdir
Study: GDS2531
